Gene set: Belumosudil_KATO III
Species: Homo sapiens
Database: Harmonizome dataset Tahoe Therapeutics Tahoe 100M Perturbation Atlas
Description: Belumosudil perturbation in KATO III cell line (Tahoe Therapeutics)
Set type: drug perturbation
Association: gene-drug perturbation associations by differential expression of gene following drug perturbation
Measurement: gene expression by RNA-seq

Increased expression (100):
- FGFR2 (fibroblast growth factor receptor 2)
- HSPA5 (heat shock protein family A (Hsp70) member 5)
- FNDC3B (fibronectin type III domain containing 3B)
- HSP90B1 (heat shock protein 90 beta family member 1)
- MYH9 (myosin heavy chain 9)
- HSP90AB1 (heat shock protein 90 alpha family class B member 1)
- DSPP (dentin sialophosphoprotein)
- PDIA3 (protein disulfide isomerase family A member 3)
- HYOU1 (hypoxia up-regulated 1)
- AHNAK (AHNAK nucleoprotein)
- PLEC (plectin)
- MUC17 (mucin 17, cell surface associated)
- SPTBN1 (spectrin beta, non-erythrocytic 1)
- PPP1R15A (protein phosphatase 1 regulatory subunit 15A)
- CANX (calnexin)
- PDIA4 (protein disulfide isomerase family A member 4)
- GOLGB1 (golgin B1)
- PABPC1 (poly(A) binding protein cytoplasmic 1)
- KRT18 (keratin 18)
- PTMA (prothymosin alpha)
- KDM3A (lysine demethylase 3A)
- SNX9 (sorting nexin 9)
- HNRNPA2B1 (heterogeneous nuclear ribonucleoprotein A2/B1)
- APLP2 (amyloid beta precursor like protein 2)
- CALR (calreticulin)
- KRT17 (keratin 17)
- ZNF292 (zinc finger protein 292)
- EXT1 (exostosin glycosyltransferase 1)
- ACTG1 (actin gamma 1)
- MACF1 (microtubule actin crosslinking factor 1)
- ERRFI1 (ERBB receptor feedback inhibitor 1)
- FLNB (filamin B)
- SEL1L (SEL1L adaptor subunit of SYVN1 ubiquitin ligase)
- TES (testin LIM domain protein)
- SPTAN1 (spectrin alpha, non-erythrocytic 1)
- NPM1 (nucleophosmin 1)
- TPT1 (tumor protein, translationally-controlled 1)
- SLK (STE20 like kinase)
- AHNAK2 (AHNAK nucleoprotein 2)
- ITGA6 (integrin subunit alpha 6)
- MYO5B (myosin VB)
- HNRNPU (heterogeneous nuclear ribonucleoprotein U)
- SRRM2 (serine/arginine repetitive matrix 2)
- ANO1 (anoctamin 1)
- TRIO (trio Rho guanine nucleotide exchange factor)
- DNAJB11 (DnaJ heat shock protein family (Hsp40) member B11)
- LAMB3 (laminin subunit beta 3)
- RSL1D1 (ribosomal L1 domain containing 1)
- SMAD3 (SMAD family member 3)
- ACTN4 (actinin alpha 4)
- CTNND1 (catenin delta 1)
- AFDN (afadin, adherens junction formation factor)
- EIF1 (eukaryotic translation initiation factor 1)
- AKAP13 (A-kinase anchoring protein 13)
- HNRNPA1 (heterogeneous nuclear ribonucleoprotein A1)
- SUPT5H (SPT5 homolog, DSIF elongation factor subunit)
- DNAJC5 (DnaJ heat shock protein family (Hsp40) member C5)
- ARCN1 (archain 1 coat protein complex I subunit delta)
- SET (SET nuclear proto-oncogene)
- OGA (O-GlcNAcase)
- HKDC1 (hexokinase domain containing 1)
- ARHGAP42 (Rho GTPase activating protein 42)
- AGAP1 (ArfGAP with GTPase domain, ankyrin repeat and PH domain 1)
- ANP32B (acidic nuclear phosphoprotein 32 family member B)
- FHIP1A (FHF complex subunit HOOK interacting protein 1A)
- EIF3A (eukaryotic translation initiation factor 3 subunit A)
- CCDC47 (coiled-coil domain containing 47)
- ITGA2 (integrin subunit alpha 2)
- NDRG1 (N-myc downstream regulated 1)
- KMT2E (lysine methyltransferase 2E (inactive))
- DDX6 (DEAD-box helicase 6)
- GANAB (glucosidase II alpha subunit)
- YWHAE (tyrosine 3-monooxygenase/tryptophan 5-monooxygenase activation protein epsilon)
- MYO6 (myosin VI)
- RNF213 (ring finger protein 213)
- RPL19 (ribosomal protein L19)
- ANKRD11 (ankyrin repeat domain 11)
- GPCPD1 (glycerophosphocholine phosphodiesterase 1)
- SQSTM1 (sequestosome 1)
- HNRNPUL2 (heterogeneous nuclear ribonucleoprotein U like 2)
- SLTM (SAFB like transcription modulator)
- RNF145 (ring finger protein 145)
- GOLGA4 (golgin A4)
- KLF5 (KLF transcription factor 5)
- DNAJC3 (DnaJ heat shock protein family (Hsp40) member C3)
- MYOF (myoferlin)
- EPS8 (EGFR pathway substrate 8, signaling adaptor)
- PTK2 (protein tyrosine kinase 2)
- SF3B2 (splicing factor 3b subunit 2)
- CTNNA1 (catenin alpha 1)
- PDIA6 (protein disulfide isomerase family A member 6)
- SUPT6H (SPT6 homolog, histone chaperone and transcription elongation factor)
- VEGFA (vascular endothelial growth factor A)
- TPM3 (tropomyosin 3)
- XRCC6 (X-ray repair cross complementing 6)
- NEK6 (NIMA related kinase 6)
- CTTN (cortactin)
- GAREM1 (GRB2 associated regulator of MAPK1 subtype 1)
- NUPR1 (nuclear protein 1, transcriptional regulator)
- NARS1 (asparaginyl-tRNA synthetase 1)

Decreased expression (100):
- GAPDH (glyceraldehyde-3-phosphate dehydrogenase)
- TMSB10 (thymosin beta 10)
- GMDS (GDP-mannose 4,6-dehydratase)
- NPSR1 (neuropeptide S receptor 1)
- CEACAM5 (CEA cell adhesion molecule 5)
- FTL (ferritin light chain)
- RPL35A (ribosomal protein L35a)
- LOC112694756 (uncharaterized LOC112694756)
- CEACAM6 (CEA cell adhesion molecule 6)
- LOC102724023 (glutamine amidotransferase class 1 domain containing 3B)
- RPLP1 (ribosomal protein lateral stalk subunit P1)
- S100A10 (S100 calcium binding protein A10)
- B2M (beta-2-microglobulin)
- AGR2 (anterior gradient 2, protein disulphide isomerase family member)
- PPDPF (pancreatic progenitor cell differentiation and proliferation factor)
- PKM (pyruvate kinase M1/2)
- S100A6 (S100 calcium binding protein A6)
- SLC7A11 (solute carrier family 7 member 11)
- TNIK (TRAF2 and NCK interacting kinase)
- WDR45B (WD repeat domain 45B)
- SCD (stearoyl-CoA desaturase)
- GPRC5A (G protein-coupled receptor class C group 5 member A)
- CLDN7 (claudin 7)
- KRT8 (keratin 8)
- GPX2 (glutathione peroxidase 2)
- RPS21 (ribosomal protein S21)
- TXNIP (thioredoxin interacting protein)
- RPS19 (ribosomal protein S19)
- EPCAM (epithelial cell adhesion molecule)
- INSIG1 (insulin induced gene 1)
- EGR1 (early growth response 1)
- MAML2 (mastermind like transcriptional coactivator 2)
- S100P (S100 calcium binding protein P)
- HSD17B12 (hydroxysteroid 17-beta dehydrogenase 12)
- ZC3H12B (zinc finger CCCH-type containing 12B)
- RAB7A (RAB7A, member RAS oncogene family)
- LRBA (LPS responsive beige-like anchor protein)
- CYSTM1 (cysteine rich transmembrane module containing 1)
- ATF5 (activating transcription factor 5)
- RPS6 (ribosomal protein S6)
- POTEF (POTE ankyrin domain family member F)
- RPL28 (ribosomal protein L28)
- IFITM3 (interferon induced transmembrane protein 3)
- IFI27 (interferon alpha inducible protein 27)
- HMGCS1 (3-hydroxy-3-methylglutaryl-CoA synthase 1)
- RPS24 (ribosomal protein S24)
- TMBIM6 (transmembrane BAX inhibitor motif containing 6)
- TMC5 (transmembrane channel like 5)
- CLDN4 (claudin 4)
- ATP11A (ATPase phospholipid transporting 11A)
- ASNS (asparagine synthetase (glutamine-hydrolyzing))
- TMTC2 (transmembrane O-mannosyltransferase targeting cadherins 2)
- ATP1B1 (ATPase Na+/K+ transporting subunit beta 1)
- PHF14 (PHD finger protein 14)
- ACACA (acetyl-CoA carboxylase alpha)
- PFN1 (profilin 1)
- RPL30 (ribosomal protein L30)
- NF1 (neurofibromin 1)
- SPINT2 (serine peptidase inhibitor, Kunitz type 2)
- NFIB (nuclear factor I B)
- PRSS3 (serine protease 3)
- CST3 (cystatin C)
- LCN2 (lipocalin 2)
- S100A9 (S100 calcium binding protein A9)
- HLA-B (major histocompatibility complex, class I, B)
- CHCHD2 (coiled-coil-helix-coiled-coil-helix domain containing 2)
- HMGB1 (high mobility group box 1)
- GNAS (GNAS complex locus)
- MECOM (MDS1 and EVI1 complex locus)
- SREBF2 (sterol regulatory element binding transcription factor 2)
- RALGAPA2 (Ral GTPase activating protein catalytic subunit alpha 2)
- TMEM45B (transmembrane protein 45B)
- MCU (mitochondrial calcium uniporter)
- CDK6 (cyclin dependent kinase 6)
- IFI6 (interferon alpha inducible protein 6)
- MUC1 (mucin 1, cell surface associated)
- NBEAL1 (neurobeachin like 1)
- ATF4 (activating transcription factor 4)
- MORF4L2 (mortality factor 4 like 2)
- RPL39 (ribosomal protein L39)
- ALDOC (aldolase, fructose-bisphosphate C)
- PRKCA (protein kinase C alpha)
- MEIS2 (Meis homeobox 2)
- RPS16 (ribosomal protein S16)
- IFITM1 (interferon induced transmembrane protein 1)
- LLGL2 (LLGL scribble cell polarity complex component 2)
- MSI2 (musashi RNA binding protein 2)
- ASTN2 (astrotactin 2)
- TMEM123 (transmembrane protein 123)
- EHBP1 (EH domain binding protein 1)
- SLC31A1 (solute carrier family 31 member 1)
- ZFP36L2 (ZFP36 like 2 zinc finger CCCH-type)
- CCDC146 (coiled-coil domain containing 146)
- SKAP1 (src kinase associated phosphoprotein 1)
- VDAC1 (voltage dependent anion channel 1)
- ZCCHC7 (zinc finger CCHC-type containing 7)
- NFIA (nuclear factor I A)
- GSTP1 (glutathione S-transferase pi 1)
- BPTF (bromodomain PHD finger transcription factor)
- RPS25 (ribosomal protein S25)
